Gene list: CPC002 PC3 24H-bw 723c86 hydrochloride-10.0
Species: Homo sapiens
Database: Enrichr library LINCS L1000 Chem Pert
Set type: genes differentially expressed after treatment with a drug or compound
Resource: https://clue.io/

Up-regulated or higher (11):
AURKA BMP7 CCR9 CD7 CROCC DDX19A DNAJB4 FDFT1 GATA1 STK38 ZNF862

Down-regulated or lower (14):
AURKA CPOX CRYGC CLCNKB PPAN TBC1D1 IGFALS ACTL7A CTRB2 LHX1 DHX38 ZWINT PPFIBP2 F7
